CRCGN015_HEPG2_48H:N08
Homo sapiens, Harmonizome dataset Carcinogenome Chemical Perturbation Carcinogenicity Signatures

isobutyl nitrite 32.1 um perturbation at 48 h in HEPG2 (Carcinogenome)

Set type: small molecule perturbation
Association: gene-small molecule perturbation associations by differential expression of gene following small molecule perturbation
Measurement: gene expression by L1000 assay

Increased expression (17):
SNX11, DNMT3A, PNKP, CDK19, MAP7, KPTN, FZD7, CBX1, PTOV1, KDM5A, WIF1, TFG, THTPA, FPGS, DNAJB2, HECTD4, NTM

Decreased expression (7):
TM9SF3, SLC35F2, S100P, MT1X, HOXA4, CTDP1, NOP16
